Set: LB-100_SNU-423
Species: Homo sapiens
Database: Harmonizome dataset Tahoe Therapeutics Tahoe 100M Perturbation Atlas
Description: LB-100 perturbation in SNU-423 cell line (Tahoe Therapeutics)
Set type: drug perturbation
Association: gene-drug perturbation associations by differential expression of gene following drug perturbation
Measurement: gene expression by RNA-seq

Increased expression (100):
- IGFN1 (immunoglobulin like and fibronectin type III domain containing 1)
- HSP90AB1 (heat shock protein 90 alpha family class B member 1)
- HSP90B1 (heat shock protein 90 beta family member 1)
- KYNU (kynureninase)
- EEF2 (eukaryotic translation elongation factor 2)
- MYH9 (myosin heavy chain 9)
- HIVEP2 (HIVEP zinc finger 2)
- HDAC9 (histone deacetylase 9)
- SPTBN1 (spectrin beta, non-erythrocytic 1)
- NPM1 (nucleophosmin 1)
- SOD2 (superoxide dismutase 2)
- SMAD3 (SMAD family member 3)
- EEF1A1 (eukaryotic translation elongation factor 1 alpha 1)
- PHF3 (PHD finger protein 3)
- HUWE1 (HECT, UBA and WWE domain containing E3 ubiquitin protein ligase 1)
- GOLGB1 (golgin B1)
- OGA (O-GlcNAcase)
- INTS6 (integrator complex subunit 6)
- SQSTM1 (sequestosome 1)
- BICC1 (BicC family RNA binding protein 1)
- ARRDC3 (arrestin domain containing 3)
- HSPA8 (heat shock protein family A (Hsp70) member 8)
- OPTN (optineurin)
- AHR (aryl hydrocarbon receptor)
- LDHA (lactate dehydrogenase A)
- NAV2 (neuron navigator 2)
- PPP1R15A (protein phosphatase 1 regulatory subunit 15A)
- PRELID2 (PRELI domain containing 2)
- GBE1 (1,4-alpha-glucan branching enzyme 1)
- KDM3A (lysine demethylase 3A)
- DUSP10 (dual specificity phosphatase 10)
- ZBTB38 (zinc finger and BTB domain containing 38)
- USP9X (ubiquitin specific peptidase 9 X-linked)
- MLPH (melanophilin)
- TMED2 (transmembrane p24 trafficking protein 2)
- ITGA2 (integrin subunit alpha 2)
- HSPA5 (heat shock protein family A (Hsp70) member 5)
- MBNL2 (muscleblind like splicing regulator 2)
- CANX (calnexin)
- SOX9 (SRY-box transcription factor 9)
- EIF4B (eukaryotic translation initiation factor 4B)
- USP53 (ubiquitin specific peptidase 53)
- TMF1 (TATA element modulatory factor 1)
- NFE2L1 (NFE2 like bZIP transcription factor 1)
- SPAG9 (sperm associated antigen 9)
- DHRS3 (dehydrogenase/reductase 3)
- MXI1 (MAX interactor 1, dimerization protein)
- OSBPL8 (oxysterol binding protein like 8)
- CUL4B (cullin 4B)
- AHNAK (AHNAK nucleoprotein)
- RPL3 (ribosomal protein L3)
- ANXA1 (annexin A1)
- ZMIZ1 (zinc finger MIZ-type containing 1)
- DYNC1H1 (dynein cytoplasmic 1 heavy chain 1)
- PLOD2 (procollagen-lysine,2-oxoglutarate 5-dioxygenase 2)
- NRIP1 (nuclear receptor interacting protein 1)
- MACF1 (microtubule actin crosslinking factor 1)
- SHB (SH2 domain containing adaptor protein B)
- NEDD4L (NEDD4 like E3 ubiquitin protein ligase)
- PARP14 (poly(ADP-ribose) polymerase family member 14)
- RPS2 (ribosomal protein S2)
- UBE2O (ubiquitin conjugating enzyme E2 O)
- GALNT2 (polypeptide N-acetylgalactosaminyltransferase 2)
- NONO (non-POU domain containing octamer binding)
- HOOK2 (hook microtubule tethering protein 2)
- ABTB2 (ankyrin repeat and BTB domain containing 2)
- ARFGEF3 (ARFGEF family member 3)
- SIPA1L1 (signal induced proliferation associated 1 like 1)
- EEF1G (eukaryotic translation elongation factor 1 gamma)
- FN1 (fibronectin 1)
- FAM20C (FAM20C golgi associated secretory pathway kinase)
- ZNF841 (zinc finger protein 841)
- SPTAN1 (spectrin alpha, non-erythrocytic 1)
- BZW1 (basic leucine zipper and W2 domains 1)
- RPL14 (ribosomal protein L14)
- EPB41L2 (erythrocyte membrane protein band 4.1 like 2)
- ZNF608 (zinc finger protein 608)
- OGFRL1 (opioid growth factor receptor like 1)
- DDX3X (DEAD-box helicase 3 X-linked)
- YWHAE (tyrosine 3-monooxygenase/tryptophan 5-monooxygenase activation protein epsilon)
- TPR (translocated promoter region, nuclear basket protein)
- ATF7IP2 (activating transcription factor 7 interacting protein 2)
- RSL1D1 (ribosomal L1 domain containing 1)
- HNRNPA1 (heterogeneous nuclear ribonucleoprotein A1)
- GFPT2 (glutamine--fructose-6-phosphate transaminase 2)
- SAMD9 (sterile alpha motif domain containing 9)
- SPSB1 (splA/ryanodine receptor domain and SOCS box containing 1)
- OS9 (OS9 endoplasmic reticulum lectin)
- EIF4H (eukaryotic translation initiation factor 4H)
- SH3BP4 (SH3 domain binding protein 4)
- NFATC2 (nuclear factor of activated T cells 2)
- LNPEP (leucyl and cystinyl aminopeptidase)
- PPP1R10 (protein phosphatase 1 regulatory subunit 10)
- BIRC3 (baculoviral IAP repeat containing 3)
- EGLN1 (egl-9 family hypoxia inducible factor 1)
- UBAP2L (ubiquitin associated protein 2 like)
- ATP2B1 (ATPase plasma membrane Ca2+ transporting 1)
- SDCBP (syndecan binding protein)
- SDC4 (syndecan 4)
- AUH (AU RNA binding methylglutaconyl-CoA hydratase)

Decreased expression (100):
VIM, SPARC, FRMD4A, HLA-B, TMSB10, GAPDH, MARCKS, FTL, EGR1, ZMYND8, IER3, HLA-A, TPT1, NAMPT, CD44, ADM, IGFBP3, UGCG, PTMA, IQCJ-SCHIP1, CTSD, UBE2E2, ABCA1, RPL35A, TPM4,
GLIS3, VCL, GRIN2A, ZFP36L1, PGK1, COL1A1, ENO2, CADM1, PAPPA, DIAPH2, NDRG1, C3, RPS21, GNAS, B2M, PTPN12, EDIL3, RPS24, HMGA1, AGAP1, ARL4C, SFRP1, SCD, RTN4, TANC2,
RPL23, SDK1, SLC38A1, ACTG1, PLIN2, RPS23, ATRX, RPLP2, RPL37A, CLMP, PHLDA1, S100A9, IFITM3, FNDC3B, PKM, AKAP12, RBPJ, AKT3, COL1A2, RPL11, NAV1, GNB1, ARPC2, TIMP2, RAI14,
P4HA2, MT2A, ARFGAP3, RPS6, TAPBP, RAB7A, RPS19, ITGA3, BTG1, EGFR, TGFBI, ERBIN, CDH13, LRRFIP1, CD63, SFTPA2, P4HB, BNC2, RPL9, RPS14, PTBP3, TMSB4X, IL1RAPL1, RPS13, BASP1
